Gene list: CPC006 HT115 6H-pp-110-22.2
Species: Homo sapiens
Database: Enrichr library LINCS L1000 Chem Pert
Set type: genes differentially expressed after treatment with a drug or compound
Resource: https://clue.io/

Up-regulated or higher (59):
- ADRB3 (adrenoceptor beta 3)
- ALDH4A1 (aldehyde dehydrogenase 4 family member A1)
- ALDH7A1 (aldehyde dehydrogenase 7 family member A1)
- ALG12 (ALG12 alpha-1,6-mannosyltransferase)
- ALOX5AP (arachidonate 5-lipoxygenase activating protein)
- AMDHD2 (amidohydrolase domain containing 2)
- AP3S2 (adaptor related protein complex 3 subunit sigma 2)
- APOBR (apolipoprotein B receptor)
- ARFGEF1 (ARF guanine nucleotide exchange factor 1)
- ARG2 (arginase 2)
- ATF7IP (activating transcription factor 7 interacting protein)
- ATP2B3 (ATPase plasma membrane Ca2+ transporting 3)
- B3GALT4 (beta-1,3-galactosyltransferase 4)
- BMP3 (bone morphogenetic protein 3)
- C6orf62 (chromosome 6 open reading frame 62)
- CAPN10 (calpain 10)
- CBLL1 (Cbl proto-oncogene like 1)
- CD3E (CD3 epsilon subunit of T-cell receptor complex)
- CD69 (CD69 molecule)
- CDC14B (cell division cycle 14B)
- CHMP4A (charged multivesicular body protein 4A)
- COPS8 (COP9 signalosome subunit 8)
- CSK (C-terminal Src kinase)
- CUL5 (cullin 5)
- CYP1A2 (cytochrome P450 family 1 subfamily A member 2)
- DRD1 (dopamine receptor D1)
- EBP (EBP cholestenol delta-isomerase)
- EIF1AX (eukaryotic translation initiation factor 1A X-linked)
- EPS8 (EGFR pathway substrate 8, signaling adaptor)
- GBE1 (1,4-alpha-glucan branching enzyme 1)
- GCAT (glycine C-acetyltransferase)
- GRM1 (glutamate metabotropic receptor 1)
- H2BC8 (H2B clustered histone 8)
- HK1 (hexokinase 1)
- HRH3 (histamine receptor H3)
- ITGB3 (integrin subunit beta 3)
- KAZALD1 (Kazal type serine peptidase inhibitor domain 1)
- KDM4C (lysine demethylase 4C)
- KIF3B (kinesin family member 3B)
- KIF3C (kinesin family member 3C)
- LINC00472 (long independently transcribed non-coding RNA 472)
- NPBWR2 (neuropeptides B and W receptor 2)
- NR2F6 (nuclear receptor subfamily 2 group F member 6)
- NRF1 (nuclear respiratory factor 1)
- OGFRL1 (opioid growth factor receptor like 1)
- OXA1L (OXA1L mitochondrial inner membrane insertase)
- PMP22 (peripheral myelin protein 22)
- PMPCA (peptidase, mitochondrial processing subunit alpha)
- PNLIPRP2 (pancreatic lipase related protein 2 (gene/pseudogene))
- RAP1GAP (RAP1 GTPase activating protein)
- RARB (retinoic acid receptor beta)
- RASGRF1 (Ras protein specific guanine nucleotide releasing factor 1)
- ST3GAL6 (ST3 beta-galactoside alpha-2,3-sialyltransferase 6)
- TMEM132A (transmembrane protein 132A)
- TNFRSF25 (TNF receptor superfamily member 25)
- TRAPPC3 (trafficking protein particle complex subunit 3)
- TRPM3 (transient receptor potential cation channel subfamily M member 3)
- WIPI1 (WD repeat domain, phosphoinositide interacting 1)
- ZKSCAN5 (zinc finger with KRAB and SCAN domains 5)

Down-regulated or lower (104):
ZNF10 CLCNKB DPP6 AGFG2 E2F2 L1TD1 CADM4 VPS26C CCNF CD53 CCNC POU5F1P4 KLHL21 HSPH1 SH3BP5 CAPRIN1 DTNA APOE DNAH3 CPNE3 DDX28 CTBS EVL INF2 BDH1
EED BZW1 CD83 IFI44L RBKS CCND3 FNBP1 ZNF586 COL11A2 MELK PLXND1 AIP CTNNA1 CDK17 CMPK1 OR7C1 DPF2 LDAH GTSE1 ITCH ATF4 LPGAT1 CLDN7 HLA-DMA LINC01565
EDEM3 EML3 CNOT8 DFFB ASB4 ADCY2 TUBB6 FAM149B1 HAVCR1 CDC40 BCR RNMT CEP85 SATB1 GDF10 ASGR1 CNIH1 ZNF443 GABRQ ZNF329 CUL5 NPC1 AAGAB CPD HLTF
SMC4 HNRNPH2 CD7 NOTCH1 CCDC181 SPDL1 BDH2 EGFL6 CHML ACAA1 BSPRY ARL6IP1 PHGDH BAHD1 RAB3GAP1 ATXN1 L1CAM NREP ANKRD36BP2 RPP38 SCRN1 DNAJC1 HLF CCT8 CYLD
CHAF1B NQO2 TIMM9 GDI2
